Set: 24hr bortezomib (part 2 of 2)
Species: Rattus norvegicus
Database: Enrichr library TG GATES 2020
Set type: genes differentially expressed in rat or human cells and tissues after a compound
Resource: https://toxico.nibiohn.go.jp/english/

Genes, continued:
Meis1, Meox2, Mertk, Mesd, Mest, Metap1d, Mettl15, Mettl16, Mettl23, Mettl3, Mettl5, Mettl9, Mfap5, Mfge8, Mfsd1, Mfsd6, Mgat4b, Mgll, Mgme1, Mgmt, Mgst2, Mgst3, Mib2, Micall2, Micu1,
Mid1ip1, Mid2, Midn, Mief2, Mier1, Mif, Mims2, Mindy3, Mink1, Mios, Miox, Mipep, Mis12, Mitd1, Mix23, Mki67, Mkrn1, Mks1, Mlec, Mllt1, Mllt11, Mllt3, Mlxipl, Mmaa, Mmadhc,
Mmd, Mmd2, Mmgt1, Mmp16, Mmp24, Mmp3, Mms22l, Mmut, Mnat1, Mnd1, MOBQ4, Mogat2, Morc2, Morc3, Morc4, Morf4l1, Morf4l2, Mpc1, Mpc2, Mpg, Mphosph10, Mphosph6, Mplkip, Mpst, Mpzl1,
Mrc1, Mreg, Mrm2, Mro, Mroh7, Mrpl10, Mrpl11, Mrpl13, Mrpl14, Mrpl15, Mrpl17, Mrpl19, Mrpl21, Mrpl22, Mrpl24, Mrpl32, Mrpl33, Mrpl35, Mrpl37, Mrpl38, Mrpl43, Mrpl45, Mrpl46, Mrpl47, Mrpl49,
Mrpl50, Mrpl51, Mrpl52, Mrpl55, Mrpl58, Mrps12, Mrps15, Mrps18a, Mrps18b, Mrps18c, Mrps2, Mrps22, Mrps23, Mrps27, Mrps30, Mrps31, Mrps33, Mrps35, Mrps5, Mrps7, Mrto4, Msh2, Msi2, Msn, Msra,
Msrb2, E2f2, Mst1, Msto1, Mt2, Mta3, Mtap, Mtch2, MTERF1A, Mterf2, Mtfp1, Mthfd1, Mthfd1l, Mthfd2l, Mthfs, Mtmr10, Mtmr11, Mtmr2, Mtmr6, Mtmr7, Mtmr9, Mtpap, Mtpn, Mtrf1, Mttp, Mtus1,
Mtx3, Mup4l1, Mvd, Mvk, Mvp, Mx1, Mx2, Myadm, Mybbp1a, Mybl1, Myc, Mycl, Myct1, Myg1, Myh10, Myh7b, Dtnb, Myl12a, Myl9, Mylk, Myo18a, Myo1b, Myo1c, Myo1d, Myo5b,
Myo6, Myo7a, Mypn, Myzap, Mzt2, N4bp2, N4bp2l1, N4bp2l2, Naa10, Naa15, Naa16, Naa20, Naa25, Naa30, Naa35, Naa38, Naa40, Naa60, Nab1, Nabp1, Naca, Nadk2, Nae1, Nagk, Naglt1,
Nags, Nampt, Nap1l1, Nap1l2, Nap1l4, Napg, Naprt, Narf, Nars1, Nasp, Nat8, Nat8f4, Nat9, Nbas, Nbn, Ncapd3, Ncaph, Ncaph2, Ncdn, Nck2, Nckap1, Ncln, Ncor1, Ndc1, Ndfip2,
Ndrg1, Ndrg2, Ndst1, Ndst2, Ndufa11, Ndufa5, Ndufa6, Ndufaf1, Ndufaf4, Ndufb11, Ndufc1, Ndufv3, Nectin1, Nectin2, Nectin3, Nedd4l, Nedd8, Negr1, Nek6, Nelfb, Net1, Neu2, Neurl3, Nfat5, Nfatc4,
Nfib, Nfkb1, Nfkb2, Nfkbia, Nfkbib, Nfkbid, Nfyb, Ngdn, Nhej1, Nherf1, Nhsl3, Niban1, Nid2, Nid2-ps16, Nif3l1, Nifk, Nip7, Nipsnap1, Nipsnap2, Nit1, Nit2, Nkain1, Nkap, Nkiras1, Nln,
Nlrc5, Nlrx1, Nmd3, Nme3, Nme6, Nme7, Nmi, Nmnat2, Nmnat3, Nmral1, Nmt1, Nnt, Nob1, Noc2l, Nol11, Nol12, Nol3, Nol7, Nol8, Nol9, Nolc1, Nop14, Nop53, Nop56, Nop58,
Nop9, Nopchap1, Nos3, Nosip, Nox1, Nox4, Np4, Npas2, Slc66a1, Slc66a2, Npdc1, Nploc4, Nqo2, Nr0b2, Nr1d2, Nr1h2, Nr1h3, Nr1h4, Nr1i2, Nr2c2ap, Nr2f2, Nr3c1, Nras, Nrbp1, Nrbp2,
Nrdc, Nrep, Nrg1, Nrip3, Nrp1, Nrtn, Nsa2, Nsd3, Nsdhl, Nsf, Nsfl1c, Nsmce1, Nsmce2, Nsmce3, Nsmf, Nsun2, Nsun4, Nt5c3b, Nt5dc1, Nt5e, Nthl1, Ntng1, Ntpcr, Nubp2, Nubpl,
Nucb2, Nucleolin, Nudcd1, Nudcd2, NUDT10, Nudt14, Nudt16, Nudt18, Nudt21, Nudt4, Nudt5, Nudt6, Nudt9, Nup133, Nup153, Nup155, Nup205, Nup37, Nup43, Nup58, Nup85, Nup93, Nup98, Nus1, Nvl,
Nxpe2, Oaf, Oas1a, Oasl2, Obp3, Ocln, Odc1, Odf2, Odf2l, Ofd1, Oga, Ogfod3, Ogg1, Ogt, Olfml2a, Olfml3, Olr1, Olr59, Onecut2, Opa1, Opa3, Orc3, Orc4, Orc5, Orc6,
Orm1, Ormdl3, Osbp, Osbpl11, Osbpl1a, Osbpl2, Osbpl3, Osbpl9, Oscp1, Osgepl1, Ost4, Ostf1, Otc, Otub2, Otud1, Otud4, Otud5, Otud7b, Oxnad1, Oxsr1, P2ry12, P2ry14, P2ry2, P3h1, P4ha1,
P4ha2, Pabpc1, Pabpc1l2a, Pabpc4, Pabpn1, Paf1, Pafah1b1, Pafah1b2, Pafah1b3, Pagr1, Pah, Paip1, Paip2, Paip2b, Pak1, Pak1ip1, Pald1, Palm2akap2, Pals1, Pals2, Pam16, Pamr1, Pank1, Pank3, Papola,
Papss1, Papss2, Paqr7, Paqr8, Paqr9, Pard3, Pard6b, Parn, Parp6, Patj, Patl1, Pawr, Pbdc1, Pbk, Pbrm1, Pbx3, Pcbd1, Pcbp1, Pcbp3, Pcca, Pccb, Pcdh17, Pcdh18, Pcdha6, Pcgf1,
Pcgf5, Pcgf6, Pcif1, Pclaf, Pcm1, Pcmt1, Pcmtd1, Pcmtd2, Pcna, Pcnx4, Pcolce, Pcolce2, Pcp4, Pcsk9, Pdap1, Pdcd10, Pdcd11, Pdcd2l, Pdcd4, Pdcd6, Pdcd6ip, Pdcl3, Pde1b, Pde3b, Pde4b,
Pde4d, Pde4dip, Pde7a, Pdf, Pdgfa, Pdhx, Pdia3, Pdia5, Pdk1, Pdk2, Pdlim7, Pdp1, Pdrg1, Pds5b, Pdxkl1, Pdzd11, Pea15, Pecr, Pef1, Peli2, Pelo, Pemt, Per2, Per3, Pes1,
Pex10, Pex11a, Pex19, Pex39, Pex5, Pfdn2, Pfdn4, Pfdn5, Pfdn6, Pfkfb1, Pfkfb2, Pfkm, Pfn1, Pfn2, Pgam5, PGAME1, Pgap1, Pgap3, Pgghg, Pggt1b, Pgls, Pgm1, Pgpep1, Pgrmc2, Pgs1,
Phc1, Phf14, Phf20, Phf20l1, Phf23, Phf6, Phf7, Phgdh, Phlda1, Phlda2, Phldb2, Phtf2, Phyhd1, Pi4k2b, Pi4ka, Pianp, Pias3, Piezo1, Pigk, Pigp, Pigq, Pigr, Pigt, Pigu, Pigx,
Pih1d1, Pih1d2, Pik3ap1, Pik3c2a, Pik3c2g, Pim3, Pin1, Pink1, Pinx1, Pip4p2, Pisd, Pitpna, Pitrm1, Pkdcc, Pkib, Pklr, Pkn1, Pkn2, Pkp1, Pkp2, Pkp4, Pla1a, Pla2g12a, Pla2g15, Pla2g6,
Plaa, PLAC9A, Plau, Plaur, Plbd1, Plbd2, Plcb1, Plcb4, Plce1, Plcxd2, Pld3, Pld4, Plec, Plekha8, Plekhb1, Plekhb2, Plekhm1, Plekhn1, Plg, Plgrkt, Plin2, Plin3, Plk1, Plk4, Plod1,
Plpp1, Plpp2, Plpp3, Plrg1, Pls1, Pls3, Plscr1, Plscr3, Pltp, Plvap, Plxna2, Plxna3, Plxnd1, Pm20d1, Pm20d2, Pmepa1, Pmm1, Pmm2, Pmpca, Pmpcb, Pmvk, Pnck, Pnkd, Pnkp, Pno1,
Pnpla3, Pnpla8, Pnpo, Pnpt1, Pnrc2, Poc1b, Podxl, Pofut2, Pogk, Pola1, Polb, Pold2, Pold3, Pole, Pole2, Polg2, Polr1a, Rpa2, Polr1c, Polr1d, Polr1e, Polr1f, Polr1g, Polr2c, Polr2e,
Polr2g, Polr2j, Polr2m, Polr3b, Polr3c, Polr3d, Polr3e, Polr3g, Polr3h, Polrmt, Pomp, Pon1, Pon2, Pon3, Pop5, Pop7, Popdc2, Poteml2, Ppa2, Ppan, Ppard, Ppargc1b, Ppcs, Ppfibp1, Ppie,
Ppif, Ppih, Ppil1, Ppil3, Ppil4, Ppl, Ppm1b, Ppm1g, Ppm1h, Ppm1k, Ppm1l, Ppme1, Ppp1ca, Ppp1cb, Ppp1r11, Ppp1r15a, Ppp1r15b, Ppp1r2, Ppp1r27, Ppp1r3b, Ppp1r7, Ppp2ca, Ppp2cb, Ppp2r1a, Ppp2r1b,
Ppp2r2d, Ppp2r3c, Ppp2r5a, Ppp2r5e, Ppp3r1, Ppp4r1, Ppp4r2, Ppp6r1, Pprc1, Pptc7, Pradc1, Praf2, Prcp, Prdm2, Prdx4, Prdx5, Prdx6-ps2, Preb, Prelid3b, Prelp, Prepl, Prim1, Prim2, Prkaa1, Prkaa2,
Prkab1, Prkaca, Prkar1a, Prkar1b, Prkar2a, Prkcb, Prkch, Prkcsh, Prkd3, Prkg1, Prkx, Prlr, Prmt2, Prmt3, Prmt5, Prnp, Proc, Procr, Prodh1, Prodh2, Prorsd1, Pros1, Prpf38a, Prpf39, Prps1,
Prpsap2, Prr12, Prr13, Prr5, Prrc1, Prss22, Prss23, Prss32, PRSS43, Prtg, Prune1, Prune2, Prxl2a, Prxl2c, Psat1, Psd3, Psd4, Psen1, Psip1, Psma1, Psma2, Psma4, Psma5, Psma6, Psma7,
Psmb1, Psmb10, Psmb2, Psmb3, Psmb4, Psmb5, Psmb7, Psmb8, Psmb9, Psmc1, Psmc2, Psmc3, Psmc3ip, Psmc4, Psmc5, Psmc6, Psmd1, Psmd10, Psmd11, Psmd12, Psmd13, Psmd14, Psmd2, Psmd3, Psmd4,
Psmd5, Psmd6, Psmd7, Psmd9, PSME2B, Psme4, Psmg2, Psmg3, Psmg4, Pspc1, Ptcd1, Tep1, Pter, Ptges3, Ptgfrn, Ptgis, Ptgr1, Ptgr3, Ptgs1, Ptgs2, Pth1r, Ptk2b, Ptms, Ptn, Ptp4a3,
Ptpdc1, Ptpn11, Ptpn12, Ptpn13, Ptpn2, Ptpn21, Ptpn23, Ptpn3, Ptpn4, Ptprb, Ptprd, Ptprf, Ptprk, Ptprn, Ptprs, Ptprz1, Ptrh1, Ptrh2, Ptrhd1, Pttg1, Puf60, Pum1, Purb, Pus1, Pus3,
Pus7l, Pvr, Pwp2, Pwwp3b, Pxdc1, Pxdn, Pxmp2, Pxylp1, Pycard, Pycr2, Pycr3, Pygb, Pygl, Qars1, Qdpr, Qng1, Qprt, Qsox1, Qtman, Qtrt1, R3hdm2, Rab10, Rab11a, Rab11fip1, Rab11fip4,
Rab11fip5, Rab13, Rab1b, Rab20, Rab21, Rab22a, Rab28, Rab29, Rab2a, Rab30, Rab31, Rab34, Rab38, Rab3a, Rab3d, Rab3gap2, Rab40b, Rab4b, Rab5a, Rab5if, Rab6a, Rab7b, Rab8b, Rabgap1l, Rabggta,
Rac1, Rad17, Rad18, Rad23a, Rad23b, Rae1, Rai14, Rala, Ralb, Ralgapa1, Ralgapb, Ramp2, Ranbp17, Ranbp2, Rangap1, Rangrf, Rap1b, Rap1gap, Rapgef1, Raph1, Rarb, Rarres1, Rarres2, Rars1, Rasal2,
Rasd1, Rasl11b, Rassf3, Rassf4, Rassf6, Rassf8, Rb1, Rbbp7, Rbbp8, Rbck1, Rbfa, Rbis, Rbks, Rbl2, Rbm11, Rbm17, Rbm19, Rbm27, Rbm34, Rbm4b, Rbm8a, Rbms1, Rbp1, Rbp4, Rbpj,
Rbpms, Rbpms2, Rbx1, Rcan2, Rcbtb1, Rcbtb2, Rcc1l, Rcn1, Rcn2, Rcsd1, Rdh10, Rdh14, Rdh5, Rdh7, Rdx, Recql5, Reep1, Reep3, Reep4, Reep5, Reg3b, Rela, Relb, Rell2, Relt,
Repin1, Reps1, Reps2, Retsat, Rexo2, Rfc2, Rfc3, Rfc5, Rfwd3, Rfx5, Rfx7, RGD1564480, Rgl1, Rgp1, Rgs12, Rgs2, Rgs4, Rgs5, Rgs6, Rhbdd1, Rhbdd3, Rhbdf1, Rhbdf2, Rhoa, Rhob,
Rhof, Ribc1, Rida, Riok1, Riok2, Riok3, Riox1, Riox2, Ripk3, Ripply1, Rmc1, Rmdn2, Rmp24, Rnase1l2, Rnase4, Rnaseh2b, Rnaseh2c, Rnd1, Rnd2, Rnd3, Rnf10, Rnf113a1, Rnf115, Rnf121, Rnf125,
Rnf128, Rnf14, Rnf141, Rnf144a, Rnf149, Rnf166, Rnf170, Rnf19a, Rnf20, Rnf207, Rnf217, Rnf25, Rnf34, Rnf39, Rnf4, Rnf41, Rnf7, Rnh1, Rnls, Rnmt, Rnpc3, Rnps1, Rock2, Rora, Rpa1,
Rpain, Rpe, Rpf2, Rpia, Rpl11, Rpl12, Rpl13a, Rpl14, Rpl18a, Rpl19, Rpl22, Rpl23, Rpl23a, Rpl24, Rpl27, Rpl27a, RPL31-PS25, Rpl34, Rpl4, Rpl6, Rpl7, Rplp0, Rplp2, Rpp21, Rpp30,
Rpp38, Rpp40, Rprm, Rps11, Rps15, Rps16, Rps23, Rps24, Rps3, RPS3A1, RPS4L, Rps5, Rps6ka3, Rps6ka4, Rps6kb1, Rps8, Rptor, Rragc, Rras, Rras2, Rreb1, Rrp12, Rrp7a, Rsrc1, Rsrp1,
Rsu1, RT1-Ba, RT1-CE5, Rt1-ec2, RT1-S3, Rtca, Rtcb, Rtn3, Rtn4, Rtp3, Rtp4, Runx1, Runx3, Rup2, Ruvbl1, Ruvbl2, Rwdd2b, Rxra, Rxrg, S100a10, S100a11, S100a13, S100a16, S100a4, S100a5,
S100a6, S100a8, S100a9, S1pr1, S1pr2, Saal1, Sack1h, Sae1, Sall2, Samd4b, Samd8, Samm50, Sanbr, Sap30l, Sar1a, Sardh, Sarnp, Sars1, Sart1, Sass6, Sbf1, Sbk1, Sbno2, Sbspon, Sc5d,
Scamp1, Scamp2, Scamp4, Scamp5, Scarb1, Scarb2, Scd, Scfd2, Scly, Scmh1, Scn10a, SCPRO2, Scrn2, Scyl3, Sdad1, Sdc2, Sdc4, Sdcbp, Sdcbp2, Sdf2, Sdha, Sdhd, Sds, Sdsl, Sebox,
Sec13, Sec14l2, Sec22b, Sec23b, Sec24b, Sec61a2, Sec61b, Sec63, Secisbp2, Sectm1b, Selenbp1, Selenom, Selenon, Selenop, Selenow, Sem1, Sema3c, Sema4a, Sema4g, Sema6a, Senp2, Senp3, Sepsecs, Serf1, Sergef,
Serinc2, Serpina3c, Serpina3l, Serpina3m, Serpina3n, Serpina4, Serpina5, Serpina6, Serpina7, Serpinb1a, Serpinb6a, Serpinb6b, Serpinc1, Serpind1, Serpine1, Serpinf1, Serpinf2, Sertad1, Sertad2, Sesn1, Sesn3, Sestd1, Setd4, Sez6, Sf3a1,
Sf3a3, Sf3b1, Sf3b2, Sf3b5, Sfpq, Sfr1, Sfxn1, Sfxn4, Sfxn5, Sgcb, Sgk1, Sgms1, Sgta, Sh2b1, Sh3bgr, Sh3bp4, Sh3bp5l, Sh3d19, Sh3gl3, Sh3glb1, Sh3pxd2b, Sh3yl1, Sharpin, Shc1, Shf,
Shisa3, Shkbp1, Shmt1, Shox2, Shpk, Shq1, Siae, Siah1, Sigirr, Siglecf, Sigmar1, Sik3, Sil1, Sin3a, Sin3b, Siral1, Sirpa, Sirt3, Siva1, Ska1, Skap2, Skic3, Skic8, Skida1, Skp1,
Slain2, Slamf9, Slbp, Slc10a1, Slc11a2, Slc12a4, Slc13a2, Slc13a4, Slc14a1, Slc15a1, Slc16a10, Slc16a13, Slc16a6, Slc17a2, Slc17a4, Slc18a1, Mtx1, Slc19a2, Slc1a4, Slc20a1, Slc22a17, Slc22a18, Slc22a23, Slc22a25, Slc22a30,
Slc22a4, Slc22a7, Slc22a8, Slc23a2, Slc25a10, Slc25a13, Slc25a14, Slc25a15, Slc25a16, Slc25a17, Slc25a23, Slc25a24, Slc25a3, Slc25a32, Slc25a4, Slc25a44, Slc25a48, Slc26a1, Slc26a8, Slc27a2, Slc27a5, Slc28a2, Slc28a3, Slc2a1, Slc2a5,
Slc30a10, Slc30a7, Slc31a1, Slc35f5, Slc35f6, Slc37a1, Slc37a4, Slc38a3, Slc39a10, Slc39a11, Slc39a3, Slc39a4, Slc39a6, Slc39a8, Slc3a2, Slc40a1, Ca1, Slc41a2, Slc41a3, Slc43a1, Slc45a3, Slc46a1, Slc48a1, Slc4a1, Slc4a1ap, Slc4a4,
Slc4a7, Slc50a1, Slc60a2a, Slc61a1, Slc66a3, Slc68a1, Slc6a12, Slc6a13, Slc6a2, Slc6a4, Slc6a6, Slc6a9, Slc7a2, Slc8a1, Slc9a9, Slc9d1, Slco1a1, Slco1a4, Slco1a6, Slco1b2, Slco2a1, Slco2b1, Slco3a1, Slf2, Slfn2,
Slfn3, Slfn5, Slirp, Slk, Sln, Sltm, Slu7, Slx4ip, Slx9, Smad4, Smad5, Smagp, Smap1, Smarca5, Smarcad1, Smarcal1, Smarcb1, Smarcc1, Smc2, Smc5, Smdt1, Smim1, Smim11, Smim14, Smim22,
Smim24, Smim26, Smim30l1, Smim7, Smlr1, Smn1, Smndc1, Smoc1, Smpd3, Smpd4, Smpdl3b, SMS-PS, Smtnl2, Smu1, Smurf1, Smyd4, Smyd5, Snap29, Snapc3, Snapc4, Snapc5, Sncaip, Snrnp25, Snrnp27, Snrnp48,
Snrnp70, Snrpa, Snrpa1, Snrpb2, Snrpd1, Snrpd2, Snrpd3, Snrpe, Snrpf, Snx1, Snx10, Snx12, Snx15, Snx18, Snx19, Snx2, Snx21, Snx4, Snx6, Snx7, Snx8, Soat1, Socs2, Socs3, Socs6,
Sod2, Sod3, Sorbs1, Sorbs2, Sorbs3, Sord, Xdh, Sorl1, Sort1, Sowahb, Sowahc, Sox17, Spag9, Spart, Spata13, Spata19, Spata24, Spata33, Spats2, Spc24, Spcs1, Spdl1, Sphk1, Sphk2, Spidr, Spink1,
Spire1, Spire2, Spon1, Spon2, Spp1, Spryd3, Spryd7, Spsb1, Spsb3, Sptan1, Sptbn1, Sptbn2, Sptlc2, Sptssa, Sqor, Sqstm1, Srd5a1, Srd5a3, Srfbp1, Sri, Srp14, Srp19, Srp54a, Srp68, Srpk1,
Srpk2, Srpk3, Srrm2, Srsf11, Srsf6, Srsf9, Srxn1, Ssb, Ssbp1, Ssh3, Ssr2, Ssr3, Ssrp1, Ssx2ip, St13, St14, St3gal2, St3gal4, St3gal6, St6galnac6, St7l, Stab1, Stab2, Stac3, Stard10,
Stard13, Stard3, Stard3nl, Stard4, Stard5, Stat3, Stat5a, Stat6, Stau2, Stbd1, Steap1, Steap2, Steap3, Steep1, Stfa2l2, Stim1, Stip1, Stk11ip, Stk17b, Stk24, Stk38l, Stn1, Ston2, Stra6, Strn,
Stub1, Stx12, Stx2, Stx3, Stx6, Stxbp5, Stxbp6, Sub1, Suclg2, Sugct, Sugt1, Sulf2, Sult1a1, Sult1b1, Sult1c2a, Sult1c3, Sult1e1, Dst, Sult2a6, Sult6b2, Sumf1, Sumf2, Suox, Supt20h, SUPT3,
SUPT4A, SUPT6, Sv2b, Svil, Swi5, Syap1, Syde1, Syf2, Sympk, Syngr1, Synj1, Synj2, Synpo, Sys1, Syt12, Szrd1, Tacc2, Taf1, Taf11l1, Taf13, Taf1b, Taf1d, Tafa4, Tagln2, Taldo1,
Tango2, Tank, Taok1, Tap2, Tapbp, Tapt1, Tardbp, Tars3, Tax1bp1, Tax1bp3, Tbc1d15, Tbc1d17, Tbc1d19, Tbc1d23, Tbc1d25, Tbc1d31, Tbc1d7, Tbc1d8, Tbcd, Tbce, Tbk1, Tbkbp1, Tbl1xr1, Tbl2, Tbl3,
Tbrg4, Tbx3, Tc2n, Tcaim, Tcea3, Tceal1, Tceal8, Tceal9, Tcerg1, Tcf19, Tcf7l2, Tcp1, Tcp11, TCPM1, Tdg, Tdo2, Tdrd3, Tdrp, Tead1, Tec, Tef, Tefm, Tent2, Tent5a, Terf1,
Tex10, Tex2, Tex264, Tfap4, Tfcp2l1, Tfdp2, Tfe3, Tfec, Tfg, Tfip11, Tfpi, Tfpt, Tfr2, Tfrc, Tgfbi, Tgfbrap1, Tgif1, Tgm1, Thbd, Them7, Thg1l, Thnsl1, Thoc1, Thoc3, Thoc5,
Thoc6, Thoc7, Thop1, Thra, Thrb, Thrsp, Thumpd3, Cd7, Thyn1, Tial1, TIC1, Ticam1, Tifa, Timeless, Timm10b, Timm13, Timm17a, Timm21, Timm22, Timm29, Timm8b, Timp1, Timp3, Tinf2, Tiprl,
Tjp2, Tkfc, Tlcd1, Tlcd3a, Tlcd4, Tle1, Tle5, Tln2, Tlnrd1, Tlr8, Tm2d1, Tm2d3, Tm4sf4, Tm7sf2, Tm9sf4, Tma16, Tmbim4, Tmbim7, Tmco6, Tmed1, Tmed3, Tmed7, Tmem106a, Tmem106b, Tmem120a,
Tmem128, Tmem132e, Tmem134, Tmem135, Tmem140, Tmem144, Tmem163, Tmem164, TMEM167, Tmem176a, Tmem176b, Tmem177, Tmem179, TMEM181A, Tmem184b, Tmem184c, Tmem192, Tmem204, Tmem205, Tmem218, Tmem223, Tmem237, Tmem238, Tmem245, Tmem259,
Tmem260, Tmem268, Tmem273, Tmem33, Tmem35b, Tmem39a, Tmem39b, Tmem41b, Tmem47, Tmem53, Tmem63a, Tmem63b, Tmem64, Tmem67, Tmem68, Tmem69, Tmem86a, Tmem97, Tmem98, Tmod1, Tmod3, Tmpo, Tmsb15a, Tmt1b, Tmx1,
Tnfaip1, Tnfaip2, Tnfaip3, Tnfaip6, Tnfaip8, Tnfaip8l3, Tnfrsf12a, Tnfrsf1a, Tnfrsf21, Tnfsf13, Tnk2, Tnpo1, Tnrc6b, Tollip, Tom1l1, Tom1l2, Tomm20, Tomm22, Tomm40l, Tomm5, Tomm70, Topbp1, Tor1aip2, Tp53i11, Tp53i13,
Tp53rkb, Tpbg, Tpd52, Tpd52l2, Tpgs1, Tpm3, Tpmt, Tppp, Tpr, TPRGL, Traf2, Traf3, Traf3ip2, Traf6, Trafd1, Trak2, Trappc1, Trappc13, Trappc14, Trappc2, Trappc4, Trappc5, Trappc6a, Trappc9, Trdmt1,
Trex1, Trhde, Trib3, Trim14, Trim16, Trim2, Trim26, Trim27, TRIM30E-PS1, Trim35, Trim37, Trim47, Trim54, Trim65, Trip10, Trip11, Trip4, Trip6, Trit1, Trmt1, Trmt10a, Trmt10b, Trmt112, Trmt6, Trmt61a,
Trpc2, Trrap, Trub1, Trub2, Tsc2, Tsc22d1, Tsg101, Tshz1, Tsku, Tsn, Tsnax, Tspan17, Tspan3, Tspan33, Tspan5, Tspan7, Tspo, Tspyl4, Tsr1, Tstd3, Ttc1, Ttc27, Ttc3, Ttc36, Ttc38,
Ttc39b, Ttc4, Ttc8, Ttc9c, Ttf2, Tti2, Ttk, Ttll10, Ttpa, Ttpal, Ttr, Ttyh3, Tuba4a, Tubb1, Tubb2a, Tubb3, Tubb4b, Tubb5, Tubb6, Tube1, Tubg1, Tufm, Tulp2, Tusc3, Tut1,
Tut4, Twf1, Twsg1, Txn1, Txndc11, Txndc12, Txndc9, Txnip, Txnl1, Txnrd1, Tyms, Tyro3, Tysnd1, Tyw3, U2af1, U2af1l4, Uap1l1, Uba3, Uba5, Uba6, Ubap2, Ubash3b, Ube2f, Ube2h, Ube2j1,
Ube2j2, Ube2k, Ube2l3, Ube2l6, Ube2m, Ube2n, Ube2o, Ube2q2, Ube2v2, Ube2z, Ube3c, Ube4a, Ube4b, Ubfd1, Ubl3, Ubl4a, Ubl7, Ublcp1, Ubqln1, Ubqln2, Ubr4, Ubxn1, Ubxn2a, Ubxn4, Ubxn6,
Ubxn8, Uchl1, Uchl3, Uck2, Uckl1, Ufd1, Ufl1, Ugdh, Ugt2a1, Ugt2b, Ugt2b1, Ugt2b15, Ugt2b34, Uimc1, Ulk1, Ulk2, Unc119, Unc45a, Unc79, Unkl, Upb1, Upf2, Uqcrq, Urad, Urb1,
Urm1, Uroc1, Use1, Usf3, Usp10, Usp11, Usp13, Usp14, Usp15, Usp20, Usp21, Usp27x, Usp33, Usp39, Usp46, Usp8, Usp9x, Utp14a, Utp15, Utp20, Utp25, Utp3, Utp6, Utrn, Uxs1,
Vac14, Vamp3, Vamp5, Vangl1, Vasp, Vbp1, Vcan, Vcf1, Vcf2, Vcl, Vcp, Vcpip1, Vdac2, Vdac3, Vegfa, Vegfc, Veph1, Vezf1, Vezt, Vhl, Vill, Vipas39, Vipr1, Vkorc1, Vma12,
Vmp1, Vps11, Vps13b, Vps16, Vps26a, Vps26c, Vps29, Vps33b, Vps35, Vps36, Vps37a, Vps4b, Vps52, Vps53, Vps72, Vrk1, Vsig10, Vsig10l, Vti1a, Vtn, Vwf, Vxn, Wapl, Wars1, Washc1,
Washc2c, Washc4, Wasl, Wdhd1, Wdpcp, Wdr11, Wdr12, Wdr18, Wdr24, Wdr3, Wdr31, Wdr41, Wdr43, Wdr44, Wdr45, Wdr45b, Wdr46, Wdr54, Wdr73, Wdr75, Wdr89, Wdtc1, Wee1, Wfdc21, Wfdc3,
Wfs1, Whr1, Wipi2, Wnk1, Wsb1, Wsb2, Wtap, Wwc3, Wwtr1, Xab2, Xiap, Xpnpep1, Xpnpep2, Xpnpep3, Xpo1, Xpo4, Xpo5, Xpot, Xrcc4, Xrcc5, Xrcc6, Xrn2, Xtbd1, Xylb, Xylt2,
Yars2, Yeats4, Yes1, Yif1a, Yipf3, Ykt6, Yrdc, Ywhab, Ywhag, Ywhah, Ywhaq-ps1, Ywhaz, Zbtb20, Zbtb22, Zbtb34, Zbtb42, Zbtb44, Zbtb5, Zbtb8a, Zbtb8os, Zc2hc1a, Zcchc10, Zcchc9, Zcrb1, Zdhhc13,
Zdhhc2, Zdhhc7, Zeb2, Zfand1, Zfand2a, Zfand2b, Zfand3, Zfand4, Zfand5, Zfat, Zfhx4, Zfp143, Zfp213, Zfp219, Zfp266, Zfp322a, Zfp367, Zfp385a, Zfp385b, Zfp414, Zfp422, Zfp426, Zfp445, Zfp455l1, Zfp511,
Zfp512, Zfp532, Zfp593, Zfp609, Zfp622, Zfp655, Zfp68, Zfp688, Zfp703, Zfp758, Zfp775, Zfp800, Zfp867, Zfp874b, Zfyve16, Zfyve21, Zfyve26, Zfyve27, Zkscan3, Zmat2, Zmiz2, Zmym1, Zmym3, Zmym4, Zmynd10,
Zmynd11, ZNF436, Zng1a, Znhit1, Znhit3, Znhit6, Znrd2, Znrf1, Znrf2, Zpr1, Zranb2, Zranb3, Zscan5b, Zswim4, Zswim7, Zwint, Zyx
